# BRD-K03857568_1-Methyl-3-nitro-4-p-tolylsulfanyl-1H-quinolin-2-one BRD-K03857568_HEPG2_6.0_h_10.0_um

Organism: Homo sapiens
Source: Harmonizome dataset LINCS L1000 CMAP Signatures of Differentially Expressed Genes for Small Molecules
Set type: small molecule perturbation
Association: gene-small molecule associations by differential expression of gene following small molecule perturbation
Measurement: gene expression by L1000 assay

Increased expression (68):
MALL, DHRS9, ATF3, NDRG1, ADORA2B, CSTA, HMOX1, SLC30A1, GPRC5A, MIR22HG, EGR1, ZNF586, S100A8, IL18, EFEMP1, EMP1, SFN, SLC75A1, ADM, F3, DDIT4, DDIT3, RIOK3, GSTA1, TIMP3,
ABHD4, BAG3, OLFM4, CHIC2, FLRT3, HSPH1, KRT13, KLF5, MCL1, SLC27A3, CD9, EREG, TXNRD1, RNMT, PPP1R15A, AKT3, DNAJB1, KRT6B, S100A10, G6PD, CXCL14, ME1, SFTPB, CD24, PTHLH,
HSPA1A, KRT6A, DNAJB9, 1060P11.3, SNAI2, TWIST1, GEM, IGFBP5, PTGER4, CEACAM6, FOSL1, STX3, MS4A3, CLCA4, SLC5A3, MPO, ELANE, HSPA6

Decreased expression (47):
- ABHD2 (abhydrolase domain containing 2, acylglycerol lipase)
- ADAM10 (ADAM metallopeptidase domain 10)
- AFP (alpha fetoprotein)
- AHSG (alpha 2-HS glycoprotein)
- APOA2 (apolipoprotein A2)
- ASS1 (argininosuccinate synthase 1)
- BRCA1 (BRCA1 DNA repair associated)
- C14orf132 (chromosome 14 open reading frame 132)
- CDKN2A (cyclin dependent kinase inhibitor 2A)
- CYBA (cytochrome b-245 alpha chain)
- DEPTOR (DEP domain containing MTOR interacting protein)
- DHRS2 (dehydrogenase/reductase 2)
- DLG5 (discs large MAGUK scaffold protein 5)
- FARP1 (FERM, ARH/RhoGEF and pleckstrin domain protein 1)
- GDPD5 (glycerophosphodiester phosphodiesterase domain containing 5)
- GOLGA8A (golgin A8 family member A)
- GPC3 (glypican 3)
- GREB1 (growth regulating estrogen receptor binding 1)
- GRP (gastrin releasing peptide)
- HELLS (helicase, lymphoid specific)
- HOXC10 (homeobox C10)
- HSPA2 (heat shock protein family A (Hsp70) member 2)
- IFI44 (interferon induced protein 44)
- IQSEC1 (IQ motif and Sec7 domain ArfGEF 1)
- ISG15 (ISG15 ubiquitin like modifier)
- ITM2A (integral membrane protein 2A)
- KANK2 (KN motif and ankyrin repeat domains 2)
- KCNMA1 (potassium calcium-activated channel subfamily M alpha 1)
- LCK (LCK proto-oncogene, Src family tyrosine kinase)
- MACF1 (microtubule actin crosslinking factor 1)
- MAGEA3 (MAGE family member A3)
- MAOB (monoamine oxidase B)
- MDK (midkine)
- MRPS16 (mitochondrial ribosomal protein S16)
- NKX2-2 (NK2 homeobox 2)
- NPY1R (neuropeptide Y receptor Y1)
- OLFM1 (olfactomedin 1)
- PDE4B (phosphodiesterase 4B)
- PEG3 (paternally expressed 3)
- PLEKHB1 (pleckstrin homology domain containing B1)
- PLSCR3 (phospholipid scramblase 3)
- SCUBE2 (signal peptide, CUB domain and EGF like domain containing 2)
- SERPINA3 (serpin family A member 3)
- SF1 (splicing factor 1)
- TRIB2 (tribbles pseudokinase 2)
- VTCN1 (V-set domain containing T cell activation inhibitor 1)
- ZMAT3 (zinc finger matrin-type 3)
